Experiment: SOX2 KD MOUSE GSE39771 CREEDSID GENE 1757 DOWN
Species: Mus musculus (genes given as human orthologs)
Database: ChEA3 benchmark signatures
Content: genes that go down after a single transcription factor is knocked out, knocked down or overexpressed (GEO study)

Genes (282):
BEND3, SNHG3, MRPL42, TOMM5, ZFP42, AJUBA, GNL3, NIFK, GTSF1L, SARNP, H2AX, HSPH1, RUVBL1, H2AZ1, SUGT1, PPDPF, UBR5, RSL1D1, BEX4, NOLC1, ALDOA, TUBA4A, ZFP36L1, EXOSC5, CDK4,
PTGES3, UQCRC1, RRP1, DKC1, SINHCAF, RBM8A, RNASEH2A, KPNA2, TIMM10, DNMT3L, G3BP2, LRRC34, EIF3G, HIRIP3, TOMM6, BMP4, RPA2, CDK2AP1, PSMG1, SNRPF, CSRP2, HSP90AB1, IGFBP2, EMG1, MRPL39,
PRPF19, PPP4C, STIP1, SYCE2, PGAM1, APEX1, IER2, SOD2, UTF1, CISD1, RRP15, TJP2, SRSF5, STMN2, STMN1, MSH6, SRSF9, HSD17B14, RPS4XP3, GADD45A, JARID2, SPINT2, RPP25L, SNU13, ZSCAN10,
GSTA4, MKRN1, L1TD1, SARS1, U2AF1, TGIF1, RBMXL2, ATP5MF, TCF15, HMGB1, PABPN1, MIF, RSL24D1, CCT5, LSM3, FCF1, KLF9, RANGRF, IFITM3, SRM, RFC5, TRH, PKM, SFXN1, MYCN,
ERAS, NOC4L, CTBP2, PSMA4, PPA1, KDM3A, SERBP1, TNS3, KLF2, MRPL24, ZBTB8A, LYAR, TOMM34, HELLS, NSUN2, IFITM2, GET3, COX4I1, TTPA, USP10, RPS27A, ANP32B, FBLIM1, METTL5, CCND1,
PSMB6, RPL12, MARS1, PHB1, USP28, POLR2H, ATP5PF, GAR1, SNRPN, PABPC4, TUBA1B, DNAJC8, ARID5B, SOX2, CHCHD10, ENAH, BAX, FOXP1, SF3B5, OOEP, KLF4, CACYBP, EIF3D, LMNB1, IGF2BP2,
ATP5MC1, RANBP1, INA, CDC5L, PBDC1, LAPTM4B, CCNE1, SRRT, RPL35A, PCOLCE2, TARS1, LDHB, SPP1, ADH5, URAHP, TRIM28, NOP10, DPY30, MYRF, SAP30, IFITM1, PPIA, DDX39B, PRDX6, RABGGTB,
MYBBP1A, BZW2, CTNNBL1, SET, SPC24, SNRPD2, LUC7L3, TRMT112, CYC1, SUMO2, NUDC, NGDN, OTX2, SKP1, EXOSC7, EED, DNAJC7, RRP1B, LDHA, MTF2, TET1, NOP56, PNP, UQCR11, SLC7A3,
RBMXL1, DPPA4, RUVBL2, ZIC3, MORC1, NR0B1, RRP9, CLNS1A, EGR1, KDM5B, MRPS12, TDRD12, POLR1C, SNRPE, AK2, RPS14, TCL1A, SGK1, PFDN6, SENP3, RPL10, RIF1, PDZD4, PFDN4, HNRNPF,
GLUL, FBL, RPL36A, PSAT1, PHC1, MANBA, DNMT3B, MRPL22, TMEM131, NDUFS6, SNHG8, SNRPG, NOCT, MTX1, CYB5A, DCTPP1, HMCES, SAMM50, SF3A3, ODC1, BANF1, RPP25, MRPS24, NARS1, SOD1,
ACADM, UPP1, DSTN, UBE2C, SMPDL3B, PTMA, ANP32E, RCC2, TSLIG3B, CHCHD2, NEDD4, LAP3, DTYMK, DMAC1, ENO1, WDR74, SUMO3, POU5F1, NOP58, POLR2I, ANP32A, TIPIN, MRPL45, DDT, PDCD5,
TDH, UCHL3, NANOG, RPL39L, GAPDH, PRPS1, QDPR
